Organism: Homo sapiens
Source: Harmonizome dataset LINCS L1000 CMAP CRISPR Knockout Consensus Signatures
Set type: gene perturbation
Association: gene-gene associations by differential expression of gene A following perturbation of gene B
Measurement: gene expression by L1000 assay

Increased expression (249):
DNAJA3, S100P, DHRS2, TFPI, LYZ, CA2, CSTA, AQP3, FABP4, TACSTD2, ANXA3, ADI1, NMU, PPP1R3C, PPL, KRT17, SERPINB5, PSCA, NPTX2, CADM1, ANXA10, CPE, SDC4, MYBPC1, AKR1C2,
PLIN2, CD40, NIBAN1, MT1M, C7, MT1F, DKK1, GPX3, CASP8, ASS1, MT1E, PDGFC, ABCC3, KDM5D, AKR1C3, CITED2, LMO2, LGALS13, MT1G, HS2ST1, AKR1B10, CST3, CALML5, AOX1, LAPTM4A,
SCNN1A, RTN2, KYNU, ID1, S100A2, FGFR1, CXCL14, SDC1, NPY1R, MAP3K7CL, ACTA1, TIMP1, INHBE, MAN2A1, TFAP2C, CHST15, SLPI, ADGRG2, FBXO11, PPARG, CHAC1, EIF1AY, CKM, AKR1C1, REEP1,
BST2, PLEKHA5, TNNC1, SOWAHC, BCAP31, FHL1, FZD6, MT2A, TM4SF1, HHEX, RAB21, CST6, HSPA1A, EPHA2, RAB5IF, TGFBI, VAMP8, GOT1, CRCT1, MT1H, HSPB8, KLHL41, CTSC, MYOT, SUB1,
DES, RPA3, CTH, L1CAM, GGCX, KCNK1, LYPD3, PROM1, MYH2, COPS7A, ACTC1, SLN, CTSH, TXNDC9, TPM4, CEBPB, TPBG, MYL2, EXOC7, RAD23B, FABP7, PHB2, CD36, SULT1C2, RBM26,
NXN, PDE2A, SNAP23, TYRP1, SMPX, RBM47, TTN, MARCHF7, AHR, MYOZ2, BCAR3, GKN1, SLCO2A1, FOXF1, SOAT1, LAMB3, SST, BMAL2, MB, TMEM45A, ANOS1, NEUROD1, PRPS2, AMOTL2, KRT7,
SLC38A2, AMIGO2, MEIS2, ARNT2, PRDX2, YAP1, TENT5A, CHIC2, CTSA, CSRP3, ARID4A, MYL1, KRT10, ARHGAP12, TMEM165, P3H2, HBD, TBC1D9, ATP2A1, SLITRK5, DNAJC15, MOSPD1, KCNK3, SLC18A1, UBE2E3,
HSPB1, MT1HL1, ZNF468, NUAK1, PLBD1, CLDN10, TRAPPC3, IDH1, SULT1A1, TPM3, FLRT3, RHOD, IL18, HAL, MMADHC, CFD, ST6GALNAC5, TNNC2, HMGN3, HYAL1, RPN2, CRP, OSMR, SRPRA, LPAR6,
HPD, CD55, ARMCX6, SH3GLB1, LCP1, CPVL, PPARGC1A, TGFA, ASNS, USP46, HSD17B2, PEX3, UGT2A3, MOCOS, HOPX, CRYAB, SGCG, KLF5, DIO2, RHOB, PYROXD1, KRT14, CAV2, RND3, NPTX1,
IL1RAP, TIGAR, CTTN, TPI1, SLC20A1, COL4A6, IL1R1, ACD, F13A1, ADAT1, HMGN1, SMPDL3A, FBXO21, DONSON, IL6, CNOT2, CCN3, NR2F6, ZNF91, LYVE1, BDNF, ALDOA, ODAM, PNO1

Decreased expression (250):
MAP7, SFRP4, FIS1, ALDH1A1, TFF3, UCHL1, BPHL, NT5E, HOXC6, MYB, NFKBIE, TRPM4, LEFTY1, RGCC, LYN, NID2, CD81, AMACR, DPEP1, TUBB2A, CLDN8, PCDH9, HLA-DQA1, APOD, MMP12,
ZFP36L2, ASRGL1, AKT3, E2F2, RGS10, SULF1, F12, SPON1, PLAAT4, COBL, CCL5, ACSM3, CST7, ECI2, TNFAIP3, KLRK1, CIAO3, CA12, RARRES1, STEAP1, LSM7, PRKCA, HSP90B2P, RCAN1, ELOVL5,
CCL4, CD38, IL2RG, FKBP11, IFITM1, MUC2, CYFIP2, SLC7A7, CPSF4, COL5A2, IKBKE, INHBA, TCF4, ADD3, AGTR1, CD3D, CD8A, KIAA0930, ZDHHC11, SLC26A2, SMC1A, SERINC5, EIF6, SPARC, VAV3,
PDGFRA, GZMB, MZB1, AEBP1, CTSZ, POU2AF1, PRAME, MED22, AUTS2, SLAMF7, TCL1A, WNT2, CDH17, SYNE1, PNMA8A, SCD, RUBCNL, FAM30A, MAP3K5, CLCA1, COMP, PBX3, CLEC11A, DNPH1, CD14,
GRIA2, MAP2K6, KCNN2, NOP53, TERT, SYNE3, PLCL2, PDCD4, TMEM255A, PTPRD, PCOLCE, UBE2L6, IKZF1, C1QTNF3, CD48, GZMA, NUDT11, MMP1, UGT8, ACAT1, TPPP3, SIGIRR, ERAP2, DOCK10, GJB1,
DNAJC2, JAG2, ST14, PTPN7, P2RX5, ADO, DDX11, FAM107A, ZNHIT1, SERPINI1, DEGS1, PDGFRL, SIRPA, GUCA2A, LCK, FYB1, GLUL, BHLHE41, GRB7, NTS, TPST2, LRRN3, FGF1, LAPTM5, GREM1,
HGD, RAI14, RAB40B, BRD2, HSPA2, PRKAR2B, CD79A, CXCL8, ISG20, GNG7, C3, ABCF1, CRELD2, CD320, DUSP2, DPM3, CHST1, COL10A1, MMP9, TCL1B, CELP, MMP3, NCAN, ACLY, APOE,
BTG1, RRS1, ACTA2, MICAL3, CHMP2A, OAS3, CKAP5, FGF9, FAM3C, CALML4, IGFBP6, SLC27A5, PRODH, RHOC, FOXJ1, HOXC10, JAM3, CLDN3, PIGR, MPC2, YKT6, SYT1, ZAP70, SLA, SIRT3,
HMGB3, ATP5IF1, ZNF22, CDH1, OSR2, LEF1, TCF20, BUD31, ARHGAP19, SCPEP1, GSN, CAB39L, CD8B, CTBP2, LPXN, TPSAB1, NPDC1, HIP1, STMN4, OPTN, LRIG1, SCGB2A2, ITGA4, TIMM13, ALDH5A1,
LGR5, B3GAT1, PHACTR1, MAPT, CD177, KRT20, CSNK2A2, ADCY1, FAAH, SORBS2, BMP7, GZMK, ELOVL2, FASN, PCK1, DDAH2, FCER1G, GPNMB, CKS2, MYLIP, BLNK, MPST, PIGZ, ATP5MC1, ARHGEF6

Gene set: AP3D1
adaptor-related protein complex 3, delta 1 subunit. The protein encoded by this gene is a subunit of the AP3 adaptor-like complex, which is not clathrin-associated, but is associated with the golgi region, as well as more peripheral structures. The AP-3 complex facilitates the budding of vesicles from the golgi membrane, and may be directly involved in trafficking to lysosomes. This subunit is implicated in intracellular biogenesis and trafficking of pigment granules, and possibly platelet dense granules and neurotransmitter vesicles. Alternatively spliced transcript variants encoding different isoforms have been found for this gene. [provided by RefSeq, Sep 2011] (NCBI Entrez Gene Database, 8943)
Link: https://ncbi.nlm.nih.gov/gene/8943
